Organism: Homo sapiens
Source: Harmonizome dataset Tahoe Therapeutics Tahoe 100M Perturbation Atlas
Set type: drug perturbation
Association: gene-drug perturbation associations by differential expression of gene following drug perturbation
Measurement: gene expression by RNA-seq

Increased expression (100):
AKAP12, IGFBP3, NDRG1, FLNB, TPM3, EZR, PCBP2, PLEC, MAP4K4, APLP2, DSPP, TXNRD1, HSP90AB1, ATP2B4, GRB10, MYH9, KTN1, SMAD3, CHST11, EFNA5, ASPH, RPS12, TGM2, AHNAK, RPS3,
EEF2, BAIAP2L1, MSN, RPS18, SLC2A1, SEPTIN9, MCL1, PPP1R15A, PKM, PHLDA1, RAPH1, CLIP2, SCD, ABTB3, RPS2, MACF1, HMGA1, PTPRF, CD44, FNDC3B, FHL2, CTNNA1, CAPN2, APP, CTNND1,
SRRM2, MUC17, HSP90AA1, DNAJC5, HSPA8, NCOR2, VIM, ENO1, LDHA, CEACAM1, LMTK2, EIF5, YWHAH, UACA, PRELID2, SACK1A, RPS6KA3, NPM1, MBOAT2, FMNL2, RPL3, B4GALT5, TRIO, BCAR3, RUNX1,
ARHGAP5, OSBP2, ATP2B1, DIAPH1, CDCP1, VEGFA, SACK1B, SPTBN1, ASAP2, RACK1, SET, RBCK1, APBB2, ATP13A3, RTEL1, RAI14, PPARD, ARHGAP42, PALM2AKAP2, RPL37A, EIF3A, CAB39, ETS1, ADAM19, RPS27

Decreased expression (100):
TPT1 CD55 LMO7 RABGEF1 KLK10 LAMB3 TM4SF1 DHRS9 F3 GAPDH ARPC1A CALM2 SEC31A TMSB10 ARPC2 LY6E S100A10 S100A4 EXT1 RAB1A SP100 CEACAM6 GCC2 RPL35A RPS24
RPS21 RAB7A RPL34 BLZF1 GPRC5A ITGB1 FUT8 TMBIM1 TMEM263 ARPC1B CD2AP COG5 KDM3A INPP4B SMURF1 ZBTB20 NPSR1 RRBP1 CALU SLC38A2 GNAS CNOT2 PDXDC1 ARF4 TAX1BP1
PERP SMNDC1 MAML2 AKAP9 GOLGA4 CHCHD2 FBXO11 BIRC6 PDE4D FUS RAB2A CD59 WSB1 STAU1 MON2 PLAUR ZMYND8 ARFGEF2 AP3B1 PTMA NFAT5 NUFIP2 CLINT1 COL17A1 ARL6IP1
TTC3 EPS8 DENND2C HYCC2 RPL8 OGA AK1 RPL27A MXD1 TBC1D8 SENP5 PMM2 RPS25 SAV1 BRIP1 PLAT EIF2AK3 DKK1 FTH1 HSPA5 HDLBP HM13 RAB5A DSG2 LPGAT1

Gene list: Neratinib (maleate)_AsPC-1
Neratinib (maleate) perturbation in AsPC-1 cell line (Tahoe Therapeutics)
